Tazarotene_NCI-H2122
Homo sapiens, Harmonizome dataset Tahoe Therapeutics Tahoe 100M Perturbation Atlas

Tazarotene perturbation in NCI-H2122 cell line (Tahoe Therapeutics)

Set type: drug perturbation
Association: gene-drug perturbation associations by differential expression of gene following drug perturbation
Measurement: gene expression by RNA-seq

Increased expression (100):
HSP90AA1, HSP90AB1, MAGI2, IFIT2, DSCAM, ERC2, MKLN1, ARID4B, ERO1A, ISG15, SLC7A2, IFIH1, BTG1, PPP2R2A, PTK2, NDRG1, COG5, TOP1, HSPA5, GSK3B, ESYT2, ENO1, IFIT3, KANSL1, TXNRD1,
CYP1B1, AKAP9, SCAF11, DDX60, BHLHE40, SLC2A3, GPC6, KMT2E, DYRK1A, TAF1D, PLEKHA2, FNBP1L, MAP3K2, RPS6KA3, EEF2, TPD52, RPL23, LCOR, PABPC1, NCOR1, UGCG, HNRNPC, SLMAP, TAX1BP1, PTGES2,
HIF1A, TMF1, DOCK4, RPL5, ARID2, NPM1, BCLAF1, ZNF292, RPS16, RAB8B, RAD51B, ARPC1B, RNF149, KDM6A, MT2A, EIF3A, SLK, LUC7L2, ANKRD37, TMSB10, NBAS, PDS5B, HMGA1, SSBP2, DDX17,
EIF1, RPL15, TIMP3, S100P, DST, MYOF, RABEP1, BACE2, RNF19A, SEMA3A, TIPARP, ADAM9, SERF2, XPO1, TRA2A, MAP4K5, ROBO2, AFF4, RAB7A, PPFIBP1, IFIT1, TP53BP2, CUL3, FTL, PPA1

Decreased expression (100):
- PDE4D (phosphodiesterase 4D)
- CEMIP (cell migration inducing hyaluronidase 1)
- SAMD4A (sterile alpha motif domain containing 4A)
- COL6A3 (collagen type VI alpha 3 chain)
- ATP2C2 (ATPase secretory pathway Ca2+ transporting 2)
- AGAP1 (ArfGAP with GTPase domain, ankyrin repeat and PH domain 1)
- ADGRB3 (adhesion G protein-coupled receptor B3)
- MMP1 (matrix metallopeptidase 1)
- MAML2 (mastermind like transcriptional coactivator 2)
- PLAUR (plasminogen activator, urokinase receptor)
- AHNAK (AHNAK nucleoprotein)
- PITPNC1 (phosphatidylinositol transfer protein cytoplasmic 1)
- NALF1 (NALCN channel auxiliary factor 1)
- MYO1E (myosin IE)
- SHB (SH2 domain containing adaptor protein B)
- ADAMTS6 (ADAM metallopeptidase with thrombospondin type 1 motif 6)
- BRIP1 (BRCA1 interacting DNA helicase 1)
- FNDC3B (fibronectin type III domain containing 3B)
- ABI3BP (ABI family member 3 binding protein)
- SLC5A3 (solute carrier family 5 member 3)
- TRIO (trio Rho guanine nucleotide exchange factor)
- ZSWIM6 (zinc finger SWIM-type containing 6)
- INTS6 (integrator complex subunit 6)
- GBE1 (1,4-alpha-glucan branching enzyme 1)
- EXT1 (exostosin glycosyltransferase 1)
- ASPH (aspartate beta-hydroxylase)
- ASAP1 (ArfGAP with SH3 domain, ankyrin repeat and PH domain 1)
- SEMA3C (semaphorin 3C)
- MAML3 (mastermind like transcriptional coactivator 3)
- MICAL2 (microtubule associated monooxygenase, calponin and LIM domain containing 2)
- RBM47 (RNA binding motif protein 47)
- PARD3 (par-3 family cell polarity regulator)
- NEDD4L (NEDD4 like E3 ubiquitin protein ligase)
- GLS2 (glutaminase 2)
- PRKCA (protein kinase C alpha)
- PLOD2 (procollagen-lysine,2-oxoglutarate 5-dioxygenase 2)
- SIPA1L1 (signal induced proliferation associated 1 like 1)
- APBB2 (amyloid beta precursor protein binding family B member 2)
- CD44 (CD44 molecule (IN blood group))
- ERRFI1 (ERBB receptor feedback inhibitor 1)
- LIMCH1 (LIM and calponin homology domains 1)
- PTPRM (protein tyrosine phosphatase receptor type M)
- SLC24A3 (solute carrier family 24 member 3)
- TAS2R14 (taste 2 receptor member 14)
- BAIAP2L1 (BAR/IMD domain containing adaptor protein 2 like 1)
- HOMER1 (homer scaffold protein 1)
- PDE3A (phosphodiesterase 3A)
- HMGA2 (high mobility group AT-hook 2)
- LAMC2 (laminin subunit gamma 2)
- ABCG1 (ATP binding cassette subfamily G member 1)
- FRMD5 (FERM domain containing 5)
- ARHGAP32 (Rho GTPase activating protein 32)
- LPP (LIM domain containing preferred translocation partner in lipoma)
- DHRSX (dehydrogenase/reductase X-linked)
- WARS1 (tryptophanyl-tRNA synthetase 1)
- MAST4 (microtubule associated serine/threonine kinase family member 4)
- ANTXR2 (ANTXR cell adhesion molecule 2)
- MXD1 (MAX dimerization protein 1)
- HPCAL1 (hippocalcin like 1)
- CA12 (carbonic anhydrase 12)
- MAN2A1 (mannosidase alpha class 2A member 1)
- CEACAM5 (CEA cell adhesion molecule 5)
- SACK1A (scaffolding CK1 anchoring protein A)
- C1D (C1D nuclear receptor corepressor)
- TNFAIP8 (TNF alpha induced protein 8)
- ACTG1 (actin gamma 1)
- CYP3A5 (cytochrome P450 family 3 subfamily A member 5)
- CATSPERB (catsper channel auxiliary subunit beta)
- NABP1 (nucleic acid binding protein 1)
- KDM4C (lysine demethylase 4C)
- HLA-B (major histocompatibility complex, class I, B)
- COL5A1 (collagen type V alpha 1 chain)
- EFNA5 (ephrin A5)
- ABCC3 (ATP binding cassette subfamily C member 3)
- GRAMD1B (GRAM domain containing 1B)
- CD9 (CD9 molecule)
- SMAD3 (SMAD family member 3)
- DOCK5 (dedicator of cytokinesis 5)
- ATOSA (atos homolog A)
- PLEC (plectin)
- PAIP2 (poly(A) binding protein interacting protein 2)
- PRKG1 (protein kinase cGMP-dependent 1)
- SERPINB1 (serpin family B member 1)
- RAB1A (RAB1A, member RAS oncogene family)
- EHBP1 (EH domain binding protein 1)
- HIPK2 (homeodomain interacting protein kinase 2)
- ERN1 (endoplasmic reticulum to nucleus signaling 1)
- GLIS3 (GLIS family zinc finger 3)
- COL6A1 (collagen type VI alpha 1 chain)
- KLF7 (KLF transcription factor 7)
- ABCA1 (ATP binding cassette subfamily A member 1)
- RLIM (ring finger protein, LIM domain interacting)
- COL6A2 (collagen type VI alpha 2 chain)
- DIAPH2 (diaphanous related formin 2)
- TCP11L2 (t-complex 11 like 2)
- CLMP (CXADR like cell adhesion molecule)
- EMP1 (epithelial membrane protein 1)
- WASF2 (WASP family member 2)
- TMPRSS4 (transmembrane serine protease 4)
- NUP98 (nucleoporin 98 and 96 precursor)
